Tumor cell survival in an immunodeficient host in B16, Rag1-/- mice
Mus musculus, BioGRID ORCS

Hit genes with a significant positive log2fc are enriched in a tumor population grown in Rag1-/- hosts  upon KO.|Hit genes with a significant negative log2fc are depleted in a tumor population grown in Rag1-/- hosts upon KO.

Cells: B16 (Melanoma Cell Line)
Setup: Implantation to Mouse Model, Rag1-/- mice
Phenotype: tumorigenicity
Library: Mouse Tumor Suppressor Gene (TSG) targeted library (Elledge, 2021) (CRISPRn, knockout, Cas9)
Format: in vivo, positive and negative selection
Genes scored: 471
Analysis: EdgeR
Hit criterion: Score.3 (FDR) < 0.1
Study: Martin TD (2021), PMID 34529489

Hits (36):
- Bap1 (Brca1 associated protein 1): Log2FC -3.33
- Mcm7 (minichromosome maintenance complex component 7): Log2FC -2.7
- Naa25 (N(alpha)-acetyltransferase 25, NatB auxiliary subunit): Log2FC -2.44
- Ccar1 (cell division cycle and apoptosis regulator 1): Log2FC -2.23
- Dhx15 (DEAH-box helicase 15): Log2FC -2.22
- Ttk (Ttk protein kinase): Log2FC -2.13
- Dnm1l (dynamin 1-like): Log2FC -1.92
- Ctcf (CCCTC-binding factor): Log2FC -1.91
- Npm1 (nucleophosmin 1): Log2FC -1.78
- Stip1 (stress-induced phosphoprotein 1): Log2FC -1.65
- Cdc27 (cell division cycle 27): Log2FC -1.65
- Smarcb1 (SWI/SNF related BAF chromatin remodeling complex subunit B1): Log2FC -1.6
- H2-T13 (histocompatibility 2, T region locus 13): Log2FC -1.55
- Rbm15 (RNA binding motif protein 15): Log2FC -1.51
- Dnajc11 (DnaJ heat shock protein family (Hsp40) member C11): Log2FC -1.44
- Emg1 (EMG1 N1-specific pseudouridine methyltransferase): Log2FC -1.38
- Atrx (ATRX, chromatin remodeler): Log2FC -1.37
- Rbbp6 (retinoblastoma binding protein 6, ubiquitin ligase): Log2FC -1.35
- Usp9x (ubiquitin specific peptidase 9, X chromosome): Log2FC -1.21
- Naa15 (N(alpha)-acetyltransferase 15, NatA auxiliary subunit): Log2FC -1.21
- Cdk12 (cyclin dependent kinase 12): Log2FC -1.15
- Kmt2a (lysine (K)-specific methyltransferase 2A): Log2FC -1.14
- Setd2 (SET domain containing 2): Log2FC -1.12
- Larp1 (La ribonucleoprotein 1, translational regulator): Log2FC -1.02
- Eif3j1 (eukaryotic translation initiation factor 3, subunit J1): Log2FC -1.01
- Arid2 (AT-rich interaction domain 2): Log2FC -0.89
- Atr (ataxia telangiectasia and Rad3 related): Log2FC -0.73
- Inpp4a (inositol polyphosphate-4-phosphatase, type I): Log2FC 0.769
- Inppl1 (inositol polyphosphate phosphatase-like 1): Log2FC 0.83
- Prkar1a (protein kinase, cAMP dependent regulatory, type I, alpha): Log2FC 0.837
- Tnik (TRAF2 and NCK interacting kinase): Log2FC 0.853
- Gna13 (guanine nucleotide binding protein, alpha 13): Log2FC 0.886
- Pawr (pro-apoptotic WT1 regulator): Log2FC 0.932
- Sec22a (SEC22 homolog A, vesicle trafficking protein): Log2FC 1.01
- Senp8 (SUMO peptidase family member, NEDD8 specific): Log2FC 1.6
- Kirrel1 (kirre like nephrin family adhesion molecule 1): Log2FC 1.98
